Organism: Homo sapiens
Source: Enrichr library LINCS L1000 Chem Pert
Set type: genes differentially expressed after treatment with a drug or compound
Resource: https://clue.io/

Up-regulated or higher (21):
- AHNAK2 (AHNAK nucleoprotein 2)
- ALDH7A1 (aldehyde dehydrogenase 7 family member A1)
- APOC1 (apolipoprotein C1)
- BPHL (biphenyl hydrolase like)
- CA12 (carbonic anhydrase 12)
- CHI3L1 (chitinase 3 like 1)
- CHI3L2 (chitinase 3 like 2)
- CKB (creatine kinase B)
- CLEC11A (C-type lectin domain containing 11A)
- CPS1 (carbamoyl-phosphate synthase 1)
- CTTN (cortactin)
- DCUN1D4 (defective in cullin neddylation 1 domain containing 4)
- ETS1 (ETS proto-oncogene 1, transcription factor)
- GAL (galanin and GMAP prepropeptide)
- HSD11B1 (hydroxysteroid 11-beta dehydrogenase 1)
- PAN2 (poly(A) specific ribonuclease subunit PAN2)
- PRAF2 (PRA1 domain family member 2)
- TFRC (transferrin receptor)
- TGFBI (transforming growth factor beta induced)
- TOB1 (transducer of ERBB2, 1)
- WASF3 (WASP family member 3)

Down-regulated or lower (37):
- ACTA1 (actin alpha 1, skeletal muscle)
- ADCY1 (adenylate cyclase 1)
- AKR1C3 (aldo-keto reductase family 1 member C3)
- ANXA3 (annexin A3)
- BEX1 (brain expressed X-linked 1)
- CAV1 (caveolin 1)
- CDH3 (cadherin 3)
- CDKN2A (cyclin dependent kinase inhibitor 2A)
- CHRDL1 (chordin like 1)
- CRYAB (crystallin alpha B)
- CXCL12 (C-X-C motif chemokine ligand 12)
- DHRS2 (dehydrogenase/reductase 2)
- DSG2 (desmoglein 2)
- FHL1 (four and a half LIM domains 1)
- FLNB (filamin B)
- FMO2 (flavin containing dimethylaniline monoxygenase 2)
- GABBR2 (gamma-aminobutyric acid type B receptor subunit 2)
- GPD1L (glycerol-3-phosphate dehydrogenase 1 like)
- GSN (gelsolin)
- JCHAIN (joining chain of multimeric IgA and IgM)
- KRT19 (keratin 19)
- KRT23 (keratin 23)
- LGALS3BP (galectin 3 binding protein)
- MAN1A1 (mannosidase alpha class 1A member 1)
- MSMB (microseminoprotein beta)
- MYBPC1 (myosin binding protein C1)
- PHLDA1 (pleckstrin homology like domain family A member 1)
- POSTN (periostin)
- RRAS2 (RAS related 2)
- SCUBE2 (signal peptide, CUB domain and EGF like domain containing 2)
- SEL1L3 (SEL1L family member 3)
- SLC39A6 (solute carrier family 39 member 6)
- SPARCL1 (SPARC like 1)
- SPTBN1 (spectrin beta, non-erythrocytic 1)
- SVIL (supervillin)
- TPBG (trophoblast glycoprotein)
- VDAC1 (voltage dependent anion channel 1)

Gene list: LJP009 HT29 24H-KIN001-242-10
